Perturbed factor: Arid1a (DataSet_11_005)
Species: Mus musculus
Database: KnockTF
Method: differential expression after knockdown or knockout of a transcription factor or cofactor; direction is not given

Most changed genes, in the source's order (200):
Apobec4, Ap1s1, Batf3, Zbtb42, Tigd3, Slfnl1, Scn1b, Opn3, Lclat1, Mgl2, Gm7056, Trim31, Dhdh, Tecpr2, Cdhr3, Psmd3, Hyal2, Sigirr, Naa20, Esx1, Dhx40, Ptgir, Arl11, Lefty2, Klk1b16,
Mid1ip1, Ccdc71, Filip1l, Rhob, Selplg, Or13c7c, Drc5, Frmd6, Slc35b1, Bcl2l15, Zfp428, Vti1b, 3830403N18Rik, Gm15850, Hrh3, Stmnd1, Gal3st2, Gpld1, Cenph, Krt26, Nxt2, Stx7, Capn3, Ceacam20, Msc,
Fbxl21, Atf5, C430002N11Rik, Capn2, Gys2, Pard6b, Cenpi, Muc1, Hcn2, Gucy2e, Gykl1, Nat9, Rex2, Cd177, Stoml2, Zdbf2, Dok2, Fam78a, Sema4g, Gcc2, Coxfa4l2, Bnc1, Gpc2, 1700020A23Rik, Zfp7,
Elmo2, Psg23, Slc6a20a, Ern2, Nrl, Slc29a1, Raver1, Defb9, Kdm4c, Syt2, Serpina5, Map3k11, Popdc1, Lzts3, Ift46, Magea4, Dnase1, Pisd, A330009N23Rik, Col25a1, Spmip8, Upp1, Ubtfl1, Ppil4, Psmc3,
Rom1, Dok1, Acadvl, Or13c7, Tgm1, Ankrd35, Tex10, Ppip5k2, Gm10033, Lrp11, Wfdc6a, Erlin2, Glrp1, Egfem1, Gpr174, Gm266, Itgb1bp2, Hyal6, Ggnbp1, 1700110I01Rik, Nucb2, Rax, Rhoq, Capn13, 2410004B18Rik,
Ccndbp1, Mad2l2, Zfp1, Gp6, Tab3, 1700016P04Rik, Tnnt1, Sppl2b, Ash2l, Anxa5, Mtmr11, Zdhhc1, Edc3, Gata3, Nod1, Aatf, Enpp4, Pstpip1, Kcnk6, Ark2n, Ccr4, Mmp11, Col2a1, Rerg, U90926,
Fcna, Polr1b, Orai1, Ccp110, Orm3, Insm1, Lurap1l, Tbk1, Lad1, Mael, Hspa1a, Cpa6, Rnd2, Zfp687, Ppl, Gng7, Hacl2, Zfp879, Tango2, Tex14, 4930563E18Rik, Colq, Gsta4, Cyp4f41-ps, Atxn7l2,
4930579K19Rik, Mgat4b, Cops2, Dpy19l4, Tmem18, St6galnac1, Angptl7, Cyp27b1, Vil1, Cd207, Tal1, Socs5, Slc4a10, Klhl36, Arhgdia, Creld2, Naf1, Cdh15, Yod1, Lypd5, Sun3, Atxn1l, Fam185a, Slc1a6, Csn1s1
